Organism: Homo sapiens
Source: BioGRID ORCS
Library: Brunello (human) (CRISPRn, knockout, Cas9)
Format: Pool, positive selection
Genes scored: 19115
Analysis: MaGeCK
Hit criterion: Score.1 (Beta Score) > 0.0 AND Score.3 (p-Value) < 0.01
Study: Zhu Q (2021), PMID 34373448

Hits (129):
- AHR (aryl hydrocarbon receptor): Beta Score 2.71
- POR (cytochrome p450 oxidoreductase): Beta Score 2.02
- KEAP1 (kelch like ECH associated protein 1): Beta Score 1.75
- SAFB (scaffold attachment factor B): Beta Score 1.65
- EI24 (EI24 autophagy associated transmembrane protein): Beta Score 1.62
- CYP1A1 (cytochrome P450 family 1 subfamily A member 1): Beta Score 1.55
- ALAS1 (5'-aminolevulinate synthase 1): Beta Score 1.5
- ZNF425 (zinc finger protein 425): Beta Score 1.34
- ASAP2 (ArfGAP with SH3 domain, ankyrin repeat and PH domain 2): Beta Score 1.32
- ATIC (5-aminoimidazole-4-carboxamide ribonucleotide formyltransferase/IMP cyclohydrolase): Beta Score 1.31
- WDR83 (WD repeat domain 83): Beta Score 1.29
- ONECUT1 (one cut homeobox 1): Beta Score 1.25
- CWF19L2 (CWF19 like cell cycle control factor 2): Beta Score 1.21
- PHACTR1 (phosphatase and actin regulator 1): Beta Score 1.2
- EXD1 (exonuclease 3'-5' domain containing 1): Beta Score 1.17
- GUCY1A1 (guanylate cyclase 1 soluble subunit alpha 1): Beta Score 1.17
- RHEB (Ras homolog, mTORC1 binding): Beta Score 1.12
- CCL2 (C-C motif chemokine ligand 2): Beta Score 1.11
- PRND (prion like protein doppel): Beta Score 1.11
- ZNF572 (zinc finger protein 572): Beta Score 1.11
- BCL10 (BCL10 immune signaling adaptor): Beta Score 1.11
- ZNF624 (zinc finger protein 624): Beta Score 1.11
- MYC (MYC proto-oncogene, bHLH transcription factor): Beta Score 1.11
- ANKLE1 (ankyrin repeat and LEM domain containing 1): Beta Score 1.1
- POLN (DNA polymerase nu): Beta Score 1.08
- SRCAP (Snf2 related CREBBP activator protein): Beta Score 1.08
- MTOR (mechanistic target of rapamycin kinase): Beta Score 1.08
- KAT7 (lysine acetyltransferase 7): Beta Score 1.07
- PPP4R4 (protein phosphatase 4 regulatory subunit 4): Beta Score 1.07
- KDM4C (lysine demethylase 4C): Beta Score 1.07
- ETV3 (ETS variant transcription factor 3): Beta Score 1.07
- BARHL2 (BarH like homeobox 2): Beta Score 1.07
- CAPN14 (calpain 14): Beta Score 1.06
- AGMO (alkylglycerol monooxygenase): Beta Score 1.06
- TBC1D29P (TBC1 domain family member 29, pseudogene): Beta Score 1.06
- ST18 (ST18 C2H2C-type zinc finger transcription factor): Beta Score 1.06
- ZBTB18 (zinc finger and BTB domain containing 18): Beta Score 1.06
- OCA2 (OCA2 melanosomal transmembrane protein): Beta Score 1.05
- DSC2 (desmocollin 2): Beta Score 1.05
- OR2M5 (olfactory receptor family 2 subfamily M member 5): Beta Score 1.05
- F11 (coagulation factor XI): Beta Score 1.04
- STC1 (stanniocalcin 1): Beta Score 1.03
- ZNF548 (zinc finger protein 548): Beta Score 1.03
- LMAN1L (lectin, mannose binding 1 like): Beta Score 1.03
- MPV17L2 (MPV17 mitochondrial inner membrane protein like 2): Beta Score 1.03
- ZNF397 (zinc finger protein 397): Beta Score 1.02
- ARNT (aryl hydrocarbon receptor nuclear translocator): Beta Score 1.02
- DHCR24 (24-dehydrocholesterol reductase): Beta Score 1.02
- BCL2L11 (BCL2 like 11): Beta Score 1.02
- ABHD8 (abhydrolase domain containing 8): Beta Score 1.02
- H4C13 (H4 clustered histone 13): Beta Score 1.01
- TUSC2 (tumor suppressor 2, mitochondrial calcium regulator): Beta Score 1.01
- PRKG1 (protein kinase cGMP-dependent 1): Beta Score 1
- IFI30 (IFI30 lysosomal thiol reductase): Beta Score 1
- ACTR6 (actin related protein 6): Beta Score 0.998
- ANGPTL6 (angiopoietin like 6): Beta Score 0.997
- BABAM2 (BRISC and BRCA1 A complex member 2): Beta Score 0.996
- STOML2 (stomatin like 2): Beta Score 0.996
- RRS1 (regulator of ribosome synthesis 1): Beta Score 0.995
- CNTNAP3B (contactin associated protein family member 3B): Beta Score 0.995
- DYNLT4 (dynein light chain Tctex-type 4): Beta Score 0.995
- CHD2 (chromodomain helicase DNA binding protein 2): Beta Score 0.993
- PLGRKT (plasminogen receptor with a C-terminal lysine): Beta Score 0.992
- PTPRG (protein tyrosine phosphatase receptor type G): Beta Score 0.992
- DAZL (deleted in azoospermia like): Beta Score 0.989
- WDR87 (WD repeat domain 87): Beta Score 0.989
- C18orf63 (chromosome 18 open reading frame 63): Beta Score 0.987
- CIMIP7 (ciliary microtubule inner protein 7): Beta Score 0.983
- TMEM185A (transmembrane protein 185A): Beta Score 0.982
- F9 (coagulation factor IX): Beta Score 0.982
- ASXL3 (ASXL transcriptional regulator 3): Beta Score 0.979
- RNASEH1 (ribonuclease H1): Beta Score 0.978
- AKR1C3 (aldo-keto reductase family 1 member C3): Beta Score 0.978
- CFAP418 (cilia and flagella associated protein 418): Beta Score 0.974
- PIK3CG (phosphatidylinositol-4,5-bisphosphate 3-kinase catalytic subunit gamma): Beta Score 0.973
- THAP11 (THAP domain containing 11): Beta Score 0.972
- EPOR (erythropoietin receptor): Beta Score 0.97
- SLC5A5 (solute carrier family 5 member 5): Beta Score 0.966
- C19orf38 (chromosome 19 open reading frame 38): Beta Score 0.966
- WRAP53 (WD repeat containing antisense to TP53): Beta Score 0.965
- CSK (C-terminal Src kinase): Beta Score 0.965
- SMIM43 (small integral membrane protein 43): Beta Score 0.965
- PALMD (palmdelphin): Beta Score 0.959
- TVP23C (trans-golgi network vesicle protein 23 homolog C): Beta Score 0.957
- KERA (keratocan): Beta Score 0.955
- ADORA1 (adenosine A1 receptor): Beta Score 0.954
- DEFB121 (defensin beta 121): Beta Score 0.952
- ZNF557 (zinc finger protein 557): Beta Score 0.95
- PAN2 (poly(A) specific ribonuclease subunit PAN2): Beta Score 0.949
- RBM7 (RNA binding motif protein 7): Beta Score 0.948
- ADSS2 (adenylosuccinate synthase 2): Beta Score 0.946
- PHF23 (PHD finger protein 23): Beta Score 0.946
- PRAMEF10 (PRAME family member 10): Beta Score 0.945
- HSD17B3 (hydroxysteroid 17-beta dehydrogenase 3): Beta Score 0.944
- ZNF232 (zinc finger protein 232): Beta Score 0.943
- USP18 (ubiquitin specific peptidase 18): Beta Score 0.939
- PATE1 (prostate and testis expressed 1): Beta Score 0.936
- CEPT1 (choline/ethanolamine phosphotransferase 1): Beta Score 0.934
- COXFA4 (cytochrome c oxidase associated subunit FA4): Beta Score 0.934
- OR9G1 (olfactory receptor family 9 subfamily G member 1): Beta Score 0.933
- CALM3 (calmodulin 3): Beta Score 0.933
- NPTX1 (neuronal pentraxin 1): Beta Score 0.932
- ZNF99 (zinc finger protein 99): Beta Score 0.93
- WNK1 (WNK lysine deficient protein kinase 1): Beta Score 0.928
- GCC2 (GRIP and coiled-coil domain containing 2): Beta Score 0.927
- SHISA5 (shisa family member 5): Beta Score 0.927
- ZNF223 (zinc finger protein 223): Beta Score 0.927
- GOPC (golgi associated PDZ and coiled-coil motif containing): Beta Score 0.924
- ITPKA (inositol-trisphosphate 3-kinase A): Beta Score 0.923
- GDAP2 (ganglioside induced differentiation associated protein 2): Beta Score 0.919
- TMEM38A (transmembrane protein 38A): Beta Score 0.919
- SYNCRIP (synaptotagmin binding cytoplasmic RNA interacting protein): Beta Score 0.917
- SKI (SKI proto-oncogene): Beta Score 0.917
- PNPT1 (polyribonucleotide nucleotidyltransferase 1): Beta Score 0.913
- DRG1 (developmentally regulated GTP binding protein 1): Beta Score 0.911
- DHODH (dihydroorotate dehydrogenase (quinone)): Beta Score 0.91
- OSMR (oncostatin M receptor): Beta Score 0.902
- ARL3 (ARF like GTPase 3): Beta Score 0.902
- CDC14A (cell division cycle 14A): Beta Score 0.901
- GPR160 (G protein-coupled receptor 160): Beta Score 0.901
- MAST3 (microtubule associated serine/threonine kinase 3): Beta Score 0.9
- RAB6C (RAB6C, member RAS oncogene family): Beta Score 0.899
- USP24 (ubiquitin specific peptidase 24): Beta Score 0.899
- RELB (RELB proto-oncogene, NF-kB subunit): Beta Score 0.898
- EPHA3 (EPH receptor A3): Beta Score 0.898
- RANBP9 (RAN binding protein 9): Beta Score 0.898
- UXT (ubiquitously expressed prefoldin like chaperone): Beta Score 0.897
- CYRIA (CYFIP related Rac1 interactor A): Beta Score 0.896
- SPRR1A (small proline rich protein 1A): Beta Score 0.893

Screen: Increased resistance to toxin in PLC/PRF/5, aflatoxin B1 (AFB1) 8 µM
KO of the hit gene results in increased viability in the presence of aflatoxin B1
Cells: PLC/PRF/5 (Hepatoma Cell Line)
Setup: Toxin Exposure, 12 Days, aflatoxin B1 (AFB1) 8 µM
Phenotype: response to toxin
